Gene set: CPD001 PC3 24H-chlorhexidine-10.0
Species: Homo sapiens
Database: Enrichr library LINCS L1000 Chem Pert
Set type: genes differentially expressed after treatment with a drug or compound
Resource: https://clue.io/

Up-regulated or higher (61):
ADD3, ADGRE5, ADH5, APOE, ARL2BP, ASRGL1, BTF3P11, C2CD5, C4BPA, CA14, CA4, CAPN1, CCL25, CD7, CDHR1, CMAS, CNOT6, COL8A2, CPA4, CRTC3, CRY2, CUL9, CYP2W1, DCAF10, DEPDC1,
DHRS2, DRD2, DYNC2LI1, EAF2, EPHB2, EPOR, FAM149B1, GRID2, HDAC6, HNRNPH2, HSD17B11, HUNK, JUN, LINC03124, MAIP1, MTCL1, NALF2, NHLRC2, POLR1HASP, PTBP2, SLC27A3, SNCA, SOX11, UBE2C, UNC93B1,
ZNF839, ZNF84, ZNF93, ZNRF4, ZP2, ZRSR2, ZSCAN12, ZSCAN16, ZYX, ZZEF1, ZZZ3

Down-regulated or lower (40):
ABHD4, AHCYL2, AHNAK, ANKRA2, ANKRD10, ATP6V1D, BAIAP2, BTG3, CALCB, CCND2, CD63, CDC16, CHRNA5, CIB2, CLINT1, CNOT4, CYP2A7, DAP, DLGAP2, DTNA, DTX2, EED, EMG1, GPC4, GRN,
HMGCS1, ID4, IL13RA1, KIFBP, KIRREL1, LHCGR, NCK2, NTRK2, PNMA2, PPP2R5B, STAMBP, TMEM267, TRAM2, ZXDB, ZXDC
